# UMPS

Organism: Homo sapiens
Source: CM4AI KOLF21J CRISPRi Gene Perturbation Atlas, Harmonizome

Up-regulated genes (218):
ABCA8, ACKR2, ACOT12, ADGB, ADGRG1, ADRB1, AIPL1, AKAP7, AMMECR1L, ANGPTL8, ARK2N, ASAP3, ATP5IF1, BSX, BTNL8, C1orf105, C2CD2, C8G, C9orf57, CABCOCO1, CABP4, CAPNS2, CASP4, CCDC121, CCL5,
CCNA1, CCNI2, CCNJL, CDC42EP4, CDH3, CDX2, CEACAM21, CEMP1, CFHR3, CGB7, CHI3L1, CIAO1, CLCNKA, CLDN9, CLEC5A, CPNE6, CRY2, CSNK2A3, CYP26B1, CZIB, DEFB107B, DERL3, DLK1, DMRT1, DNAJB13,
DNAJC5B, DNM1, DRICH1, DYNLT1, EFCC1, ERFL, ETV2, ETV3L, EXOSC3, FAM149A, FAM181B, FAM240A, FAM90A12, FCAR, FCRL5, FEM1A, FGB, FGF16, FKBP6, FNDC8, FOXC1, FOXF1, FUT5, FXYD3, GABPA,
GALNT15, GAS2L2, GATA3, GATA5, GCM2, GCSAM, GJA4, GLIPR1L2, GNG8, GOLGA8K, GPR180, GPR22, GRM2, GSTT2B, GZMM, H3C3, HCRT, HIGD1C, HMGXB3, IBA57, ID3, IFNK, ITGAL, ITGBL1, KCNK15,
KLF1, KLK4, KRT17, LAMB4, LGSN, LOC124902436, LOXL4, LRRC3, LRRC32, LRRC72, LRTM3, LVRN, LYPD1, MAMDC4, MAPK11, MEIKIN, MFAP4, MIB2, MIP, MPND, MS4A6E, MT1A, MUC6, NDUFA9, NDUFS5,
NMUR2, NPAS4, NPFF, NPIPB2, NPPA, NPRL3, OLAH, OLIG3, OR10A6, OR52A5, OR52B2, OR52H1, OSGIN1, OTOP2, PANX3, PCDHGA11, PCDHGA3, PCDHGA7, PCDHGA9, PGM5, PIK3CB, PIWIL1, PLCZ1, PLD5, PLEKHA2,
PLOD3, PMS2, POPDC2, PRB1, PRB2, PRCC, PRDM9, PRG2, PSMC3, PSME1, PTPRN, RBSN, RFK, RNF181, ROPN1L, RPL13, RPL13A, RPL15, RPL36, RPS20, RSPH10B2, S100A1, S100A14, SAMD5, SCML4,
SDSL, SF3B2, SLC12A3, SLC25A31, SLC25A41, SLC45A2, SLC4A1AP, SLC4A9, SMAD6, SNX33, SOSTDC1, SPAG11B, SPINK4, TCEA3, TF, TFEC, TGM1, TGM2, TH, TIGD1, TMC2, TMEM132E, TMEM235, TNFRSF18, TOB2,
TPR, TPTE, TRPC5OS, TTC21B, TTLL8, USH1G, VN1R1, VTN, WASF3, WEE2, WFDC11, WNT9B, WT1, YY2, ZAR1L, ZNF575, ZNF703, ZNF804B
